Gene list: BRD-K09638361_-666_MCF7_24.0_h_10.0_um
Species: Homo sapiens
Database: Harmonizome dataset LINCS L1000 CMAP Signatures of Differentially Expressed Genes for Small Molecules
Set type: small molecule perturbation
Association: gene-small molecule associations by differential expression of gene following small molecule perturbation
Measurement: gene expression by L1000 assay

Increased expression (48):
DUSP4, CCND2, PLEK2, GATA6, LGALS4, MMP12, CNN2, TNFRSF12A, CD9, PAWR, GLIPR1, TCL1A, KRT81, CCN2, TUBB2A, ENAH, 1060P11.3, CCL5, ACTN1, EPHA2, MIR22HG, RAP1GAP, DUSP3, EPAS1, FOSL1,
P3H2, NACC2, PHLDA1, VEGFA, GABBR2, ENC1, CAPN2, CAV2, ALDH1A3, TPM1, ENPP2, HOMER3, CHAC1, ZYX, TPM2, HBEGF, PTPRE, EREG, JMJD6, CDKN1A, COTL1, ZNF91, ELANE

Decreased expression (59):
MINDY1, MANSC1, CSTA, MELK, CDK1, CDK2, ESR1, PIK3R1, DNAJB9, PEX11A, XBP1, TRD, HOXC10, SELENOP, NUSAP1, TXNIP, LANCL1, DTL, LTF, AKR7A2, H2AX, CDKN2C, CPS1, MSH6, ZWINT,
AQP3, MUC1, B3GNT1, TOP2A, GATA3, RRM2, TOMM70, PDE4DIP, TYMS, AKR1C3, DHFR, VCAM1, MREG, ADH5, UNG, MCM2, IFI44L, TMED10, HADH, HOXC6, RNASE4, SLC29A1, PCLAF, UBE2A, TRPS1,
TUBB, DDX17, EAPP, SDHC, UBE2C, TRAPPC4, DUT, CPNE3, ATP9A
